Gene set: BTK_KO_GDS1346_302_mouse_splenic B cells
Species: Mus musculus (genes given as human orthologs)
Database: Harmonizome dataset GEO Signatures of Differentially Expressed Genes for Gene Perturbations
Study: GDS1346
Link: http://www.ncbi.nlm.nih.gov/geo/query/acc.cgi?acc=GDS1346
Set type: gene perturbation
Association: gene-gene associations by differential expression of gene A following perturbation of gene B
Measurement: gene expression by microarray

Increased expression (288):
GJA4, MOGS, POLE4, GFUS, CMBL, ADRA1B, SSR3, SIN3A, RIOK1, SPECC1, CCL13, XRN2, ACTA1, SNAP91, ANLN, EPHA4, VCAM1, CST9L, PTGS1, ELMOD3, MAFB, UPF3B, FKBP4, UGT2B28, SH2D1A,
NID2, F5, GC, TRAF5, SCN3A, PNO1, KITLG, KRT72, MYF5, HFE, COL14A1, CPQ, CST7, KLRG1, GZMK, C1QC, RAP1GDS1, PTK6, ABHD16A, CCR3, MYH1, TMEFF1, ERO1A, PRPS2, SPTA1,
DLX5, LTF, ABI1, LYPD8, MKNK1, RAN, LYN, AASS, GALNT3, INPP5K, ADGRA3, ABCC2, CD302, TUBA1B, SEMA5A, GNAT1, SLPI, CDHR5, GRIK1, GNAI1, THAP4, FGR, CD300C, ABCC3, BLCAP,
SLC35A4, TPO, KNG1, MRPS11, PPP6R3, STMN2, SLC4A4, IRAK1, ARHGEF28, IL12RB2, CDC34, ALAS2, PGS1, ANXA3, CDX4, HPGD, HNRNPH3, XIRP1, PTPRM, OMD, LIMA1, PEA15, SYPL2, BDNF, ZAP70,
ZNF35, CLEC4A, EPS15, SPCS1, RNF145, RLBP1, SERPINB6, GPSM3, SCRG1, CTBP1, RPS25, PRKD1, MATN2, IFIH1, POLR2L, EPO, PPP3R1, KDELR3, GPR162, KRT20, DDR2, P2RX7, MED12L, GLIPR2, NCKAP1,
ARHGAP5, GABRA3, LHCGR, NAT2, AIF1, ATRX, SOWAHA, IFNG, HEPH, TMBIM1, FAM3D, NAV2, TRPC6, VPREB1, WDR81, MPEG1, SLC4A1AP, PPARG, SERPINB2, FBXW2, CCL4, XBP1, SLC6A13, OGFOD2, GRAMD2B,
PELI1, TAL1, SGIP1, TM4SF5, PATJ, SRSF6, CALR, YAP1, GABRG2, CHCHD3, DLX2, ATG2A, PTGIS, FOXL1, CXCL3, DDX3Y, TTC4, RSAD2, MSMB, GABRB3, NFE2L3, PROCR, SPIC, NDP, RNPEPL1,
SUPT6H, CLN8, RBM4, ID2, PAPSS2, ALOX15, GLA, CFH, LAP3, SPRED2, KCNU1, PHLDA1, PPP1R21, SLC1A2, TMEM176A, RBM38, CTSW, EIF4B, CBR3, SEZ6, TNFRSF9, FURIN, CDH8, RAB34, LY6H,
RGL1, NOS2, UBE2E3, SYN2, DNTT, HMOX1, NDUFB9, LPL, HOXB5, ATP11A, STAG1, CACNA2D1, ITGB3, GJB6, ATP6V0C, TAP1, NEUROG3, LCP2, COX7A2L, SLC16A1, SEMA4B, RARS1, FPR2, CRYAB, CHI3L1,
CD80, ZMIZ2, FGFR1, SPARC, TSPO, DNAJC3, USP8, FHDC1, TSPAN4, PROC, TNFRSF21, WSB1, DXO, FECH, PDIA5, ADI1, ADAMDEC1, CTSD, HDGF, FOXF1, NNAT, CHRNB2, METTL17, FGF17, RALGPS2,
SLC4A1, SLC35E4, CAMP, CEACAM1, OSBPL1A, TIAL1, LXN, SYCP1, CALML4, EFL1, MIPOL1, FCGR1A, HTT, TRAPPC4, MFHAS1, STBD1, THOC3, MRPL30, CELSR1, ICOS, PER3, NDC80, HEMGN, SLC22A25, GABRD,
EDIL3, DYNLT1, SLC5A1, ONECUT1, MRC1, PKDCC, GPR83, LRG1, AMBN, CLEC4D, RHPN2, NT5DC3, UPF2

Decreased expression (192):
ACAA1, ACKR2, ACTL6B, ACTR3, ALG3, ANAPC5, ANKRD10, ANXA7, ARID2, ARL6IP5, ATAD2B, ATP5F1A, ATP6AP1, ATP6V0B, BCL2L11, BLOC1S1, BNIP1, CA6, CA8, CACNG1, CASQ1, CAST, CBX1, CCL11, CCN1,
CCNL2, CD3D, CD46, CHD7, CHEK1, CHRNE, CHRNG, CLEC11A, CRIPT, CSNK1A1, CX3CL1, CYP11A1, DCAF1, DERL1, DMD, DSC2, E2F1, EIF4A2, ENDOU, EPHX1, EPN2, ESF1, ETAA1, FAM32A, FBXO15,
FDXR, FKBP11, FOXD3, GET4, GFPT2, GHRL, GJB4, GMFG, GNA13, GPANK1, GRIN2C, HCK, HES2, HES3, HMGA1, HNRNPR, HOXD12, HSD17B7, HTR1F, IDH3A, IL12B, IL5RA, IL7, INPP4A, INSRR,
IP6K1, JAGN1, KIF1C, LAMC1, LIPC, LMO7, LTBP3, MCEE, MCOLN2, MDH2, MED24, MPZ, MRC2, MRFAP1, MRM3, MRPL9, MSRB1, MTNR1A, MYBPC3, MYH8, MYZAP, NAALAD2, NDUFS6, NFKBIA, NUDC,
NUP85, PAGR1, PAX9, PBDC1, PCDHA12, PCP4, PDK4, PEG3, PGD, PIGN, PLIN4, PLRG1, PNLIPRP2, POLR1C, POU2F3, PPIE, PPP2R5D, PPP5C, PTDSS1, PTH, PTPN20, PYGB, RAC1, RACK1, RAD21,
RAG2, RBM18, RFC4, RGR, RGS5, RNF8, RPN1, RPRD1B, RSL1D1, RSPO2, SACK1H, SDC1, SDHD, SEC24C, SEMA6C, SERPIND1, SERPINE2, SETD1A, SFPQ, SGCD, SH3GL1, SHD, SMAD2, SMC2, SMO,
SNRK, SOAT1, SP3, SPRYD4, SPTLC1, SRC, SRP9, ST8SIA2, SURF4, SURF6, SYCE2, SYT1, TAB3, TACR1, TARS1, TBXT, TEAD2, TINAGL1, TINF2, TKT, TMEM106C, TMEM68, TP63, TPRG1L, TRIM27,
TRIM3, TRPV2, TTC33, TUBA1A, UBE2E1, UBQLN1, UBR4, UPP1, VAX1, VTI1A, WBP4, WDR43, YWHAZ, ZC3H11A, ZMYND11, ZNF878, ZSCAN21
